Gene list: BA-10-WH72_0.01uM
Species: Homo sapiens
Database: Harmonizome dataset NIBR DRUG-seq U2OS MoA Box Gene Expression Profiles
Description: Dose=0.01uM, 4-tert-Butyl-N-[4-chloro-2-(hydroxy-pyridin-4-yl-methyl)-phenyl]-benzenesulfonamide, Chemokine CCR9 Receptor Ligands targeting CCR9 (Novartis, 58646038)
Link: https://pubchem.ncbi.nlm.nih.gov/compound/58646038
Set type: drug perturbation
Association: gene-drug perturbation associations by differential expression of gene following drug perturbation
Measurement: gene expression by RNA-seq

Decreased expression (1):
- RPL11 (ribosomal protein L11)
